CPC013 PC3 6H-BRD-K11663430-10.0
Homo sapiens, Enrichr library LINCS L1000 Chem Pert

Set type: genes differentially expressed after treatment with a drug or compound
Resource: https://clue.io/

Up-regulated or higher (84):
ACTG1, ADK, AKR1C3, ALG8, ANGPT2, AOX1, AP1S1, AP2B1, APEX1, APMAP, APOE, ARID4B, BHMT2, C1QA, C1QB, CAPN9, CASQ1, CCDC144A, CD163, CDC14B, CMPK1, COPS7B, COPS8, CORO1A, CPNE3,
CRISP1, CTNNA1, CTTN, DKK3, DNAH3, DNMT1, DPT, DUSP22, EDA, ENPP1, FERMT2, FRMPD1, GADD45A, GRK6, GYG2, HLA-DRA, ICOS, IDH3B, IFT74, IGF1R, ITCH, KCNN4, KLHL35, L1CAM, LAMA3,
LHFPL6, LOC220594, LONP2, MAGI2, MAP4K4, MGRN1, MRPL15, MTERF3, NALF2, NEUROG3, NPTN, NR4A2, NRG1, NUP188, PIP, PIP4K2A, PLS1, POLR2B, POLR3G, PPP2R5D, PTMA, PTPRO, PVR, RAB2A, REX1BD,
RNF19A, SFRP1, SPIDR, STUM, TANC2, TCP11L1, TMEM230, TMEM97, TNFAIP8

Down-regulated or lower (63):
- AP2S1 (adaptor related protein complex 2 subunit sigma 1)
- ARHGAP25 (Rho GTPase activating protein 25)
- ARHGAP32 (Rho GTPase activating protein 32)
- ARID5B (AT-rich interaction domain 5B)
- ARMC9 (armadillo repeat containing 9)
- ASGR1 (asialoglycoprotein receptor 1)
- ATAD3A (ATPase family AAA domain containing 3A)
- ATP2A3 (ATPase sarcoplasmic/endoplasmic reticulum Ca2+ transporting 3)
- AURKA (aurora kinase A)
- B3GALT1 (beta-1,3-galactosyltransferase 1)
- BABAM2 (BRISC and BRCA1 A complex member 2)
- BIN1 (bridging integrator 1)
- BMP4 (bone morphogenetic protein 4)
- C2CD2 (C2 calcium dependent domain containing 2)
- CADM4 (cell adhesion molecule 4)
- CALCB (calcitonin related polypeptide beta)
- CASP3 (caspase 3)
- CAT (catalase)
- CD84 (CD84 molecule)
- CDH4 (cadherin 4)
- CDKN1C (cyclin dependent kinase inhibitor 1C)
- CENPM (centromere protein M)
- CHORDC1 (cysteine and histidine rich domain containing 1)
- CISD1 (CDGSH iron sulfur domain 1)
- CYP1A1 (cytochrome P450 family 1 subfamily A member 1)
- DEDD (death effector domain containing)
- DHX29 (DExH-box helicase 29)
- DMAC2L (distal membrane arm assembly component 2 like)
- DNAJC4 (DnaJ heat shock protein family (Hsp40) member C4)
- EIF4A1 (eukaryotic translation initiation factor 4A1)
- ERAP1 (endoplasmic reticulum aminopeptidase 1)
- ETHE1 (ETHE1 persulfide dioxygenase)
- FAT1 (FAT atypical cadherin 1)
- FHL2 (four and a half LIM domains 2)
- FN1 (fibronectin 1)
- FOXG1 (forkhead box G1)
- GABRA4 (gamma-aminobutyric acid type A receptor subunit alpha4)
- GABRP (gamma-aminobutyric acid type A receptor subunit pi)
- GNG11 (G protein subunit gamma 11)
- GNPDA1 (glucosamine-6-phosphate deaminase 1)
- GOSR2 (golgi SNAP receptor complex member 2)
- GPRASP3 (G protein-coupled receptor associated sorting protein family member 3)
- HRH3 (histamine receptor H3)
- HROB (homologous recombination factor with OB-fold)
- HTR3A (5-hydroxytryptamine receptor 3A)
- ITPR2 (inositol 1,4,5-trisphosphate receptor type 2)
- JMJD6 (jumonji domain containing 6, arginine demethylase and lysine hydroxylase)
- LPGAT1 (lysophosphatidylglycerol acyltransferase 1)
- LYRM1 (LYR motif containing 1)
- NRAS (NRAS proto-oncogene, GTPase)
- NTRK2 (neurotrophic receptor tyrosine kinase 2)
- NUSAP1 (nucleolar and spindle associated protein 1)
- PCM1 (pericentriolar material 1)
- PSMD2 (proteasome 26S subunit ubiquitin receptor, non-ATPase 2)
- PTPRK (protein tyrosine phosphatase receptor type K)
- RFX5 (regulatory factor X5)
- RUVBL1 (RuvB like AAA ATPase 1)
- S100A13 (S100 calcium binding protein A13)
- TFDP1 (transcription factor Dp-1)
- TMEM258 (transmembrane protein 258)
- TRIB1 (tribbles pseudokinase 1)
- UBE2L6 (ubiquitin conjugating enzyme E2 L6)
- ZNF287 (zinc finger protein 287)
